BRD-K69932463_AZD-8055_SKBR3_24_h_0.04_um
Homo sapiens, Harmonizome dataset LINCS L1000 CMAP Signatures of Differentially Expressed Genes for Small Molecules

Set type: small molecule perturbation
Association: gene-small molecule associations by differential expression of gene following small molecule perturbation
Measurement: gene expression by L1000 assay

Increased expression (90):
- LINC00342 (long independently transcribed non-coding RNA 342)
- EEF1A2 (eukaryotic translation elongation factor 1 alpha 2)
- DEPP1 (DEPP autophagy regulator 1)
- DAPK1 (death associated protein kinase 1)
- RCBTB2 (RCC1 and BTB domain containing protein 2)
- F2RL1 (F2R like trypsin receptor 1)
- CAMLG (calcium modulating ligand)
- MAFF (MAF bZIP transcription factor F)
- FOXO3 (forkhead box O3)
- ELF3 (E74 like ETS transcription factor 3)
- ABCC3 (ATP binding cassette subfamily C member 3)
- NEAT1 (nuclear paraspeckle assembly transcript 1)
- EFNA1 (ephrin A1)
- BCL2L1 (BCL2 like 1)
- NOP53 (NOP53 ribosome biogenesis factor)
- AMIGO2 (adhesion molecule with Ig like domain 2)
- ADO (2-aminoethanethiol dioxygenase)
- BTG1 (BTG anti-proliferation factor 1)
- KCNN4 (potassium calcium-activated channel subfamily N member 4)
- LGALS8 (galectin 8)
- EIF4B (eukaryotic translation initiation factor 4B)
- SOX9 (SRY-box transcription factor 9)
- EIF2S3 (eukaryotic translation initiation factor 2 subunit gamma)
- 1060P11.3
- SPRED2 (sprouty related EVH1 domain containing 2)
- ENC1 (ectodermal-neural cortex 1)
- ARHGEF28 (Rho guanine nucleotide exchange factor 28)
- KRT19 (keratin 19)
- PLXNB2 (plexin B2)
- CRYBG1 (crystallin beta-gamma domain containing 1)
- XIST (X inactive specific transcript)
- OBSL1 (obscurin like cytoskeletal adaptor 1)
- CCNG2 (cyclin G2)
- DUSP5 (dual specificity phosphatase 5)
- GRB7 (growth factor receptor bound protein 7)
- SWAP70 (switching B cell complex subunit SWAP70)
- SVIL (supervillin)
- RARRES1 (retinoic acid receptor responder 1)
- KRT18 (keratin 18)
- SFRP4 (secreted frizzled related protein 4)
- RRAD (RRAD, Ras related glycolysis inhibitor and calcium channel regulator)
- JADE2 (jade family PHD finger 2)
- PTX3 (pentraxin 3)
- MLPH (melanophilin)
- CD55 (CD55 molecule (Cromer blood group))
- GALNT7 (polypeptide N-acetylgalactosaminyltransferase 7)
- GLUL (glutamate-ammonia ligase)
- RAP1GAP (RAP1 GTPase activating protein)
- ASMTL (acetylserotonin O-methyltransferase like)
- SYNJ2 (synaptojanin 2)
- MVP (major vault protein)
- H2AC6 (H2A clustered histone 6)
- PLAU (plasminogen activator, urokinase)
- PPL (periplakin)
- LGALS3BP (galectin 3 binding protein)
- DEPTOR (DEP domain containing MTOR interacting protein)
- ST13 (ST13 Hsp70 interacting protein)
- SECISBP2L (SECIS binding protein 2 like)
- CDK7 (cyclin dependent kinase 7)
- TOB2 (transducer of ERBB2, 2)
- MYRF (myelin regulatory factor)
- RBPMS (RNA binding protein, mRNA processing factor)
- LGALS3 (galectin 3)
- CBLB (Cbl proto-oncogene B)
- EIF3D (eukaryotic translation initiation factor 3 subunit D)
- SPATA7 (spermatogenesis associated 7)
- TANK (TRAF family member associated NFKB activator)
- TM4SF1 (transmembrane 4 L six family member 1)
- KDM5A (lysine demethylase 5A)
- WASL (WASP like actin nucleation promoting factor)
- CYTH1 (cytohesin 1)
- MYOF (myoferlin)
- AGR2 (anterior gradient 2, protein disulphide isomerase family member)
- POLR1D (RNA polymerase I and III subunit D)
- GDF15 (growth differentiation factor 15)
- RRAS2 (RAS related 2)
- IGBP1 (immunoglobulin binding protein 1)
- CEACAM6 (CEA cell adhesion molecule 6)
- LXN (latexin)
- ZNF277 (zinc finger protein 277)
- MARCKS (myristoylated alanine rich protein kinase C substrate)
- LAMB3 (laminin subunit beta 3)
- PNMA2 (PNMA family member 2)
- NBPF10 (NBPF member 10)
- IRS1 (insulin receptor substrate 1)
- TMC5 (transmembrane channel like 5)
- SMAD3 (SMAD family member 3)
- ARHGDIB (Rho GDP dissociation inhibitor beta)
- LOC100272216
- ERBB3 (erb-b2 receptor tyrosine kinase 3)

Decreased expression (113):
- ADH1B (alcohol dehydrogenase 1B (class I), beta polypeptide)
- AK1 (adenylate kinase 1)
- AKR1B10 (aldo-keto reductase family 1 member B10)
- ALDOC (aldolase, fructose-bisphosphate C)
- AMD1 (adenosylmethionine decarboxylase 1)
- ANP32E (acidic nuclear phosphoprotein 32 family member E)
- AQP1 (aquaporin 1 (Colton blood group))
- ATP6V0E2 (ATPase H+ transporting V0 subunit e2)
- AURKA (aurora kinase A)
- BIRC5 (baculoviral IAP repeat containing 5)
- BMP2 (bone morphogenetic protein 2)
- CALR (calreticulin)
- CCNA2 (cyclin A2)
- CCND3 (cyclin D3)
- CDC20 (cell division cycle 20)
- CDC25A (cell division cycle 25A)
- CDK1 (cyclin dependent kinase 1)
- CDK2 (cyclin dependent kinase 2)
- CDKN3 (cyclin dependent kinase inhibitor 3)
- CENPU (centromere protein U)
- CIT (citron rho-interacting serine/threonine kinase)
- CKS1B (CDC28 protein kinase regulatory subunit 1B)
- CKS2 (CDC28 protein kinase regulatory subunit 2)
- COL1A2 (collagen type I alpha 2 chain)
- CSRP2 (cysteine and glycine rich protein 2)
- CTPS1 (CTP synthase 1)
- CXCL10 (C-X-C motif chemokine ligand 10)
- CXCL12 (C-X-C motif chemokine ligand 12)
- CXCL9 (C-X-C motif chemokine ligand 9)
- CYCS (cytochrome c, somatic)
- DCN (decorin)
- EBP (EBP cholestenol delta-isomerase)
- EDNRB (endothelin receptor type B)
- EIF4E (eukaryotic translation initiation factor 4E)
- FABP7 (fatty acid binding protein 7)
- FAS (Fas cell surface death receptor)
- FBN2 (fibrillin 2)
- FCER1A (Fc epsilon receptor Ia)
- FGF2 (fibroblast growth factor 2)
- FHL1 (four and a half LIM domains 1)
- FOXG1 (forkhead box G1)
- FRZB (frizzled related protein)
- GABBR2 (gamma-aminobutyric acid type B receptor subunit 2)
- GAL (galanin and GMAP prepropeptide)
- GGH (gamma-glutamyl hydrolase)
- GNAS (GNAS complex locus)
- GPM6B (glycoprotein M6B)
- GPX3 (glutathione peroxidase 3)
- GRIA2 (glutamate ionotropic receptor AMPA type subunit 2)
- HACD3 (3-hydroxyacyl-CoA dehydratase 3)
- HIGD1A (HIG1 hypoxia inducible domain family member 1A)
- HLA-DQA1 (major histocompatibility complex, class II, DQ alpha 1)
- HMGB1 (high mobility group box 1)
- HMGCS1 (3-hydroxy-3-methylglutaryl-CoA synthase 1)
- HSD17B10 (hydroxysteroid 17-beta dehydrogenase 10)
- HSPA1A (heat shock protein family A (Hsp70) member 1A)
- ID1 (inhibitor of DNA binding 1)
- IFRD2 (interferon related developmental regulator 2)
- JCHAIN (joining chain of multimeric IgA and IgM)
- KIF20A (kinesin family member 20A)
- KPNA2 (karyopherin subunit alpha 2)
- KRT14 (keratin 14)
- KRT5 (keratin 5)
- KRT6B (keratin 6B)
- LBR (lamin B receptor)
- LPL (lipoprotein lipase)
- MALT1 (MALT1 paracaspase)
- MAPKAPK5 (MAPK activated protein kinase 5)
- MELK (maternal embryonic leucine zipper kinase)
- MOXD1 (monooxygenase DBH like 1)
- MYBL2 (MYB proto-oncogene like 2)
- MYCBP (MYC binding protein)
- P2RY14 (purinergic receptor P2Y14)
- PCDH9 (protocadherin 9)
- PDZK1 (PDZ domain containing 1)
- POLR2K (RNA polymerase II, I and III subunit K)
- POP5 (POP5 ribonuclease P/MRP subunit)
- POSTN (periostin)
- PPIC (peptidylprolyl isomerase C)
- PTGDS (prostaglandin D2 synthase)
- PTTG1 (PTTG1 regulator of sister chromatid separation, securin)
- RCAN1 (regulator of calcineurin 1)
- RGS1 (regulator of G protein signaling 1)
- RRM2 (ribonucleotide reductase regulatory subunit M2)
- RTN1 (reticulon 1)
- S100A2 (S100 calcium binding protein A2)
- S100A7 (S100 calcium binding protein A7)
- SLC16A1 (solute carrier family 16 member 1)
- SLC35F2 (solute carrier family 35 member F2)
- SLC7A5 (solute carrier family 7 member 5)
- SLPI (secretory leukocyte peptidase inhibitor)
- SORBS1 (sorbin and SH3 domain containing 1)
- SPINK5 (serine peptidase inhibitor Kazal type 5)
- SRPRB (SRP receptor subunit beta)
- STMN1 (stathmin 1)
- TDO2 (tryptophan 2,3-dioxygenase)
- TGFBI (transforming growth factor beta induced)
- TMEM45A (transmembrane protein 45A)
- TMEM47 (transmembrane protein 47)
- TMPO (thymopoietin)
- TMX2 (thioredoxin related transmembrane protein 2)
- TNC (tenascin C)
- TPSAB1 (tryptase alpha/beta 1)
- TPSB2 (tryptase beta 2)
- TPX2 (TPX2 microtubule nucleation factor)
- TRIP13 (thyroid hormone receptor interactor 13)
- TUBG1 (tubulin gamma 1)
- TYMS (thymidylate synthetase)
- TYRP1 (tyrosinase related protein 1)
- UBE2S (ubiquitin conjugating enzyme E2 S)
- VBP1 (VHL binding protein 1)
- WSB2 (WD repeat and SOCS box containing 2)
- ZWINT (ZW10 interacting kinetochore protein)
